Gene set: Hdac3 KO mouse GSE31251 sample 56
Species: Mus musculus
Database: Enrichr library Gene Perturbations from GEO
Study: GSE31251
Set type: genes differentially expressed after knockdown, knockout, mutation or overexpression of the named gene
Resource: http://www.ncbi.nlm.nih.gov/geo/

Up-regulated or higher (286):
Clec2d, Fam117b, Slc20a2, Slc43a3, Tcap, Cfl1, Fcgr2b, Rack1, Dusp7, Lamb2, Zbtb16, Rab12, Eef1a1, Nek9, Lamp1, Myl4, Fbxo40, H2-L, Dnajb4, Mfap5, Tgfbi, Msrb1, Eif4g2, Nek7, Mrps18b,
Postn, Tyrobp, Ddit4, Fabp3, Atp1a2, Myl3, Serinc3, Gm6682, Mapkapk2, C3ar1, Hspb7, Rps15, Vwa8, Rpl18a, Itgb5, Aph1a, Lmcd1, Gpx4, Atp1b1, Tuba1b, S100a10, Trak2, Rplp0, Dst, Got1,
Bgn, Srgn, Ctss, Tmsb4x, Ucp3, Tacc2, Ctsz, Phf5a, Rpl32l, Gstm1, Ifi203, Art1, Adgre1, Ugp2, Arpc1b, Arrdc3, Pdk4, Sesn1, Jam2, Lgmn, Coq5, Oat, Actn2, Tfrc, Plxnb2,
Acsl1, Ly86, Hspa9, Nppa, Lncpint, Ppp1r3a, Trf, Emp3, Ankrd23, Mrc1, Msn, Mt2, Sar1b, Ptcd3, Hjv, H3c14, Tnnt1, C1qa, Cd74, Lpl, Trdn, Hsp90b1, Abra, Pnpla2, Cobll1,
Ndufb9, Tubb5, H2-Aa, Ccl6, Calr, Rpl10, Rpl39, Malat1, P4hb, Egln3, Rps5, Cyba, Slc25a4, Tuba1c, Pmp22, Pf4, Acta2, Psma6, Cd33, Ms4a4a, Slc16a1, Dab2, Emp1, Rpl34-ps1, Fau,
Ptprj, H2-K1, Rpl38, Alox5ap, Cat, Btg2, Sh3bgrl3, Rpl9, C1qb, Cbr2, Gabarapl1, H2-Eb1, Ifitm3, Mrps23, Mb, Gapdh, Fbxo32, Wfdc17, Fcgr3, Gm10481, Apoe, Asnsd1, Hspa5, Uck2, Pdia3,
Mir692-1, Pik3r1, Cybb, Ubr5, Osbpl9, Gm6981, Rgs5, Cdkn1a, Cd68, Cited2, Pde7a, Enah, Gstm2, Retreg1, Lcp1, Lyve1, Snrk, Twf2, Rad21, Dgat2, Clip1, Txn1, Myoz2, Rps26, Herpud1,
Lix1l, Actb, Rgs10, Ifi205, Psenen, Entpd1, Tuba4a, Gatm, Xirp2, H2-Ab1, Lyz2, Cox7a1, Cap1, Snrpd3, Laptm5, Cds2, Csf1r, Txnip, Ubc, Fabp4, Ccdc80, Tpm4, Psme4, B2m, Rps20,
Eno3, Bnip3, Crip1, Nfe2l2, Des, C1qc, Tpt1, C3, Serpine1, Pgk1, Aco2, H2ac23, Gm8580, Scarna17, Alas1, Lmod2, Picalm, Arhgdib, Cfh, Gpam, Flnc, Ube2d3, Stab1, Cd300ld5, Ptp4a2,
Rpl36al, Kcnd2, Gpcpd1, Ly6c1, Bsg, Ifitm2, Ucp2, Fnip1, Cst3, Ms4a6c, Gabarap, Mbnl2, Pkm, Selenop, Fcer1g, Ckmt2, Nqo1, Myl12b, Ly6a, Tmbim1, Rpl35, Glul, Rpl6, Zfand3, Phb2,
Tubg1, Ctsc, H2ac15, Cln6, Ctsl, Grn, Ccn2, F13a1, Folr2, H3c6, Coq8a, Fxr1, Vim, AI607873, Myom1, Pam, Ankrd1, Csdc2, Pygb, Eef2, Acta1, Dmpk, Mt1, Cycs, Rpl41,
Pdlim5, Rpl28, Mpc1, Habp2, Srl, Fxyd5, App, Bcat2, Lnpep, Gm12070, Bmp10

Down-regulated or lower (314):
Abcc9, Ablim1, Acaa2, Acadm, Acads, Acat1, Acot2, Acss1, Actc1, Adhfe1, Adprhl1, Adra1a, Agl, Ak1, Akr1b1, Akr1b10, Aldh2, Aldoa, Alg3, Antxr2, Apobec2, Apoo, Aqp7, Arl2, Arl2bp,
Art3, Asb14, Asb2, Atf7ip, Atp11a, Atp1a1, Atp2a2, Atp5f1a, Atp5f1b, Atp5f1c, Atp5f1d, Atp5mc1, Atp5mc3, Atp5mk, Atp6v0a1, Atp6v0c, Banf1, Cabcoco1, Cacna1c, Cacna2d1, Calcoco1, Capns1, Casq2, Ccdc141, Ccnd2,
Ccng1, Ccni, Cd164, Cd59a, Cd81, Cdh13, Cdh2, Cdk2ap1, Chpt1, Ckm, Clasp1, Clip4, Clptm1, Clu, Clybl, Cmc2, Cops7a, Coro6, Cox5a, Cox5b, Cox6a2, Cox8a, Cox8b, Cpe, Cpt1b,
Crat, Creg1, Crip2, Csnk2b, Csrp3, Cyc1, Dad1, Dazap2, Dhrs1, Dhrs7, Dlst, Doc2g, Ech1, Echdc2, Ednra, Efnb3, Emc2, Entpd4, Fam177a2, Fastk, Fblim1, Fbln1, Fgf16, Fh1, Fhl2,
Fhod3, Fis1, Fitm1, Fkbp4, Fndc5, Fsd2, Fuca2, Fundc2, Fxyd1, Glrx5, Gmpr, Got2, Gpc1, Gpi1, Gpr22, Grb14, Grm1, Gstk1, Gtf2i, H1f2, H2bc4, Hacd1, Hba-a1, Hbb-b1, Hdac3,
Hhatl, Higd2a, Hipk2, Hopx, Hrc, Hsd17b10, Hsd17b7, Hspb1, Hspb6, Ide, Idh3b, Idh3g, Ifngr2, Ift20, Ipo13, Irx4, Isoc1, Ivd, Kcng2, Kcnh2, Kcnip2, Klhl41, Laptm4a, Lbh, Lclat1,
Ldha, Lmf1, Lmo7, Lrrc10, Lrrc2, Lrrc39, Lrtm1, Lynx1, Map1lc3a, Mcee, Mdh1, Mdh2, Mlf2, Mmachc, Mpv17, Mrpl3, Mrpl4, Myadm, Mybpc3, Myh6, Myl2, Myl7, Mylk4, Myocd, Myom2,
Myzap, Nceh1, Ndrg4, Ndufa10, Ndufa11, Ndufb6, Ndufc2, Ndufs1, Ndufs2, Ndufs3, Ndufs7, Ndufs8, Ndufv1, Neo1, Nipsnap2, Nnt, Nt5dc2, Nudt4, Nutf2, Ogdh, Ogdhl, Ogn, Oxa1l, Palld, Parm1,
Pde7b, Pdha1, Pdk2, Pfkfb2, Pfkm, Pgap2, Phb1, Phyh, Pigu, Pink1, Pla2g5, Pln, Poldip2, Polr2f, Popdc1, Popdc2, Ppip5k2, Ppp1r14c, Ppp2r1a, Prdx2, Prdx3, Prepl, Prune2, Prxl2a, Psmb2,
Psmb3, Psmb5, Psme1, Ptgds, Pxmp4, Rab1b, Rbfox1, Rbm20, Rnf128, Rnf14, Rny3, Rras, Ryr2, S100a1, Scamp3, Scand1, Scgb1c1, Scn5a, Sdha, Sdhb, Sdhc, Sdhd, Serinc1, Sgca, Sgcb,
Sgcg, Sh3rf2, Slc25a11, Slc25a3, Slc25a5, Slc27a1, Slc2a4, Slc35f5, Slc36a2, Slc41a3, Slc47a1, Slc4a3, Smdt1, Smim20, Smpd1, Smpdl3a, Smpx, Smyd1, Sod2, Sorbs1, Ssr2, Stk39, Stom, Strip2, Syngr2,
Synpo2l, Tbx20, Tcea3, Tecr, Tfg, Tfpi, Timm21, Tle5, Tm9sf2, Tmbim4, Tmem141, Tmem182, Tmem223, Tmem47, Tmem50b, Tmem53, Tmem63b, Tmod4, Tmx2, Tnnc1, Tnni3, Tnni3k, Trim55, Trp53inp2, Tspan7,
Tstd2, Txlnb, Uba1, Ubl5, Ubl7, Uqcrc1, Uqcrc2, Usp28, Vdac1, Vegfb, Wdr83os, Yipf7, Ywhae, Zfp106
